# CRCGN017_MCF10A.WT.HP_24H:K24

Organism: Homo sapiens
Source: Harmonizome dataset Carcinogenome Chemical Perturbation Carcinogenicity Signatures
Set type: small molecule perturbation
Association: gene-small molecule perturbation associations by differential expression of gene following small molecule perturbation
Measurement: gene expression by L1000 assay

curcumin 11.23 um perturbation at 24 h in MCF10A.WT.HP (Carcinogenome)

Increased expression (464):
HMOX1 MLLT11 LRP10 GLRX SQSTM1 ABHD4 PSMD2 NUCB2 OXSR1 TXNRD1 INPP4B TBX2 CTSL AGR2 PTPN1 CLTC ALAS1 UBQLN2 POLD4 AARS1 CHAC1 DUSP14 TMEM50A PGRMC1 DUSP4
ARHGEF2 GFPT1 SLC35B1 GATA3 CHPF2 SCRN1 HBA1 TM9SF3 ABHD6 SPTLC2 PLA2G15 FHL2 LSR RBKS RGS2 CANT1 MCUR1 CD55 UBE2A TALDO1 WFS1 ARHGEF5 WIPI1 GARS1 TICAM1
FOXO4 GABARAPL1 DNAJB2 KEAP1 TM9SF2 IST1 RELB TERF2IP MVP ABCB6 PKN1 HBB GCLM SLC35F6 PSEN2 TNIP1 MAPK13 MAPKAPK2 VGLL4 CTSA AP1G1 DRAP1 GTF3C1 CCND3 COPB1
STXBP1 RAB11FIP5 SEC24A CNPY4 LRRC8E PLEKHM2 FOXD1 SERPINE1 MSX2 PERP TMCO1 KCNK1 ITPKC ACAA1 KIF13B ATP1B1 CYP4F11 AVPI1 NPY5R ARMCX3 RAP1GAP GCNT3 SQOR DYNC1LI1 OSGIN1
SMIM10L1 CARS1 IKBKE SLC3A2 ABCG1 PCBP3 LGALS8 B4GALNT1 SLC7A11 CDPF1 MAP2K3 TMEM41B SCAF8 LPAR1 GPR137B VSIG2 SEPHS2 RABAC1 TMEM40 LARP6 MAN2B1 KIFC3 LOC114841035 BHMT2 STC2
ADGRD2 BCAS4 ELOVL1 KLHL21 SNCA PI3 RNLS PKP1 DDA1 KIF5C TFE3 UCHL1 MAP7 TUFT1 HSPB8 LMTK1 LOC128125814 NR0B1 RABEP2 BDKRB2 RNF103 APOL2 NPC1 BAG3 GBA1
NDEL1 SAA2 PRR13 TMEM59 QSOX1 UBTD1 IER3 PTTG1IP H2AC19 GARRE1 EIF2AK3 SPINT1 PGPEP1 FYN TM4SF1 NUP58 SIL1 PRSS8 SLC9A1 LYPD3 CEBPG YPEL5 RRAGA IL36RN SERPINB8
LAD1 RNF10 EBI3 RHOG AMOTL2 TXNDC15 CRCT1 PHKA1 VEGFC RABGEF1 SOD1 TP53BP2 TWF2 SH2D2A STAM AAMDC ISG20 SAMD9 PRSS22 ASNS FKBP11 PTPN20 PPP2R3A TM4SF20 FSTL1
LMO7 CDIPT ABCA5 CYB5R1 UPP1 CNKSR1 WIPI2 ELOVL4 STX4 CLDN5 COX7A1 G0S2 RASAL2 AKR1C1 ABCF3 HERPUD1 KRT1 ROM1 BLVRB ZFP36 PCYT1A TNFRSF1A ATG13 BSDC1 GCC1
HDLBP BEST1 TMEM140 CEMIP2 CTC1 UGDH SPSB1 ENTPD2 GNAS PLK3 IGFBP6 EEIG1 CDSN CCPG1 FXR2 NIT1 SPATA2L OLAH CALCB ITGA5 LAMB3 RGS3 USP9X CSRP1 KPNA4
GPC1 RNF220 AP5Z1 RNF11 PPP4R1 ALDH1A1 POLDIP2 LPGAT1 MAGED1 GORASP2 TIMP2 NFE2L1 CGB8 PHGDH EMC3 ELF4 TRIM62 ATP1B3 CERS2 C2CD2 LRRC41 LRRC32 MAST4 PLS3 PLEKHF1
IL36G ALX1 GTPBP2 ULBP2 SH3BGRL3 USP47 IBTK SP140 MAP1B SLC25A13 LILRA3 MISP OSBPL2 CXCL2 ATOSB RPS6KB1 PDK2 KLC3 KRT6B LYPLA2 TBC1D13 EFNA1 TSG101 CHIC2 ZDHHC18
CCDC92 CD5L MAP1LC3B SUCO HGD NDST2 USH1C NABP1 CBR1 AHCYL2 DACH1 FBN2 SLC6A14 TMBIM1 MBD5 SEC62 AKIRIN1 PIK3C2A AOC1 TRIM16 GLB1 CRYGB CDC34 PDZK1IP1 HYAL4
MID1IP1 TMCC2 DAPK3 CYP2W1 REXO2 CBR3 TNFRSF12A ELL2 STC1 SFRP5 CCN2 OCLN CLDN4 ABCC2 IL21R GPRC5A TRAF6 SERPINB2 ATP6V0B LBP MMP25 IER2 PCDH1 DMTF1 NXPE3
ADAMTS9 SKIC2 INPPL1 KRT34 ENTPD4 IFRD1 ATP6V0C ARMCX2 P3H1 LXN CABYR KRT16 ITSN2 PCSK7 TMEM127 CLCN4 RNF114 SULT2B1 TFF1 STK10 PINK1 PLEKHA5 AKR1C3 TJP1 TPST2
RHOF UBE2H SLC16A4 BORCS8 FXYD5 SMPD1 NID2 PHTF1 CSNK1E TSPAN1 GMIP ADAP2 RUBCN HPGDS LMX1B WDR44 ENPP4 TIMP4 KCNJ3 POPDC3 FAM110D TMEM248 SLC25A20 RPN1 RASGRP3
GNG11 CASZ1 BDKRB1 P3H3 DHRS7 SERPINB7 ATP9A ACTN4 NPPA IGFBP1 CLU EPB41L4B PLAAT3 SEL1L3 SH2B3 FOSL1 EIF1B STEAP1B CACFD1 SLC1A5 ELAVL3 DSPP ITPRID2 INO80B APOBEC3F
MYL10 DHX32 PSMC4 ENDOD1 SLC50A1 SSR4 F2RL1 DOLK HSPA5 GGTLC1 ATG2A PSMD4 STXBP2 TBX4 POF1B RNMT ARHGEF18 NRBF2 GIPC1 IL32 BRMS1L ATF3 CCDC30 PDE6G FNDC4
RDH5 YIPF1 AFF4 TUBAL3 LIN7A ELMO2 RRAGC SEC24B TPST1 EPHA2 CTAGE8 LOC124906748 CYTH2 UBA1

Decreased expression (517):
HADH, PSRC1, TRAP1, TOP2A, PARP2, CDC45, MSMO1, PCNA, ISOC1, UBE2C, CCNB2, CCT5, STMN1, CDK1, POLE2, G3BP1, APEX1, CDK4, PSMG1, CYCS, IARS2, CDC20, DNAJA3, CRYZ, ANKRD10,
TIMM9, GPHN, NLRP4, NUP85, NUP93, HSPD1, NUSAP1, DNM1, NT5DC2, RUVBL1, ACYP1, NIF3L1, PYGL, BIRC5, ZDHHC6, ITGB3BP, ZNF692, SDHB, HSPA8, CCNA2, MYBL2, HS2ST1, FDFT1, CETN3, EBNA1BP2,
NUP37, HMMR, METTL17, BID, ELP4, PSME1, SDHAF3, SCARB1, LSM2, MRPS17, SH3D19, BCS1L, COMMD10, AURKB, RPL39L, FAF1, NUP42, PMS1, EIF3D, TROAP, STOML2, TCTN1, PLK1, DCK, TARBP1,
RACGAP1, EVL, DSCC1, KAT2A, SUPT16H, OSGEP, OIP5, BZW2, TRIP13, CENPA, PCBD1, GINS2, KIF15, FKBP5, SLC37A4, TP53, PAFAH1B3, PARPBP, SLC5A6, XRCC6, S100A13, PBK, EIF3E, EZH2, SLC25A5,
REV1, KIF20A, MDH1, NCAPH, PEX2, PDSS1, CDCA4, CCNB1IP1, OXA1L, MRPL11, NCAPD2, FANCI, SESN1, MTRF1, POLD1, NUP107, ADSL, OXCT1, EIF2S1, C1QBP, ASF1B, COQ6, POLA1, MAT2B, DDX50,
RFC3, ASPM, ITGAE, ATAD2, TSEN2, THG1L, ZFAND1, DPYD, CDKN1B, GEMIN2, RPIA, NCKIPSD, ATP6V1D, SPC25, MIS18A, YEATS4, S100A4, GEMIN6, SCML1, NPM1, AHSA1, MTHFD1, THYN1, NPM3, LSM5,
ATP5PB, SUV39H1, CELSR2, CBX3, GFUS, DLGAP5, ZNF83, ABHD10, NCAPG2, KNTC1, KHDC4, DNMT1, CCNF, CDCA8, THOC6, IFRD2, NFIL3, IPO4, ERAP2, DSN1, BUB1B, PSMB10, MRPL42, KIF18B, MPHOSPH9,
CRIP2, FXN, UQCR10, GINS1, EXO1, NIPSNAP1, NME7, ALDOC, RBMX, KANSL1, DDB2, RBL2, EXOSC8, SMYD2, PSME2, NEK2, CKAP2, INTS8, VRK1, MLST8, NUDT21, QTRT1, CDC7, CA9, SIRAL2,
MRPL35, MKKS, KIF11, OSGEPL1, KIF14, CCT2, MOCS2, ENC1, LSM6, FBXO5, MRFAP1L1, GTSE1, MRPL39, ITGB1BP1, TXNRD3, LBR, EXOSC9, GMNN, NDC80, CKS1B, RXYLT1, EIF2S3, HMGB1, PTTG1, CBY1,
WDR12, AK4, TUBA3E, RPRD1A, CDKN3, CABIN1, ZNF148, SLC25A10, WASF1, SARS2, LDHD, RSRC1, DTYMK, RPA3, DYRK4, RYK, RSU1, SNRPA, RSL1D1, IGF1, ZWINT, ST13, RBP1, CD320, ERI2,
PGAM4, HNRNPF, ZNF16, RAN, MRPL58, RABL6, UCHL5, ANKRD49, DECR1, TSPAN4, MRPS22, NUP155, CDT1, EMC9, SCML2, AGPS, ACOD1, PPID, METTL3, SPDL1, UQCRC2, PTGES3, MCAT, DARS2, LRPPRC,
SUMF2, UBR7, CDKN2C, POLE3, PLEKHF2, ENY2, SRSF6, APIP, RMI1, CENPX, AHCY, PSIP1, GTF2A2, ADH5, SOAT2, PPA2, TSC22D3, ZNF124, FAM216A, HOXA5, ALDH7A1, GOLGA8A, SLC27A3, ATP5F1A, MTIF2,
CCT6A, TOMM22, PRPF4, LIPT1, CENPS-CORT, CERS1, PPIH, PTMA, ACTL6A, NIPSNAP2, CPOX, HMGN2, ARB2A, CDH10, NOP14, CAND1, SDHD, IMPDH2, HIRIP3, DLK1, TCFL5, POT1, COG2, PDCD6, CUL9,
USP1, CENPM, PIMREG, CENPE, MCM6, STAT5B, SNU13, RFC4, SRSF7, VTI1B, DUT, TTC27, ICE1, ZNF862, SAE1, CCT4, OXSM, HOXA4, FBL, POGLUT1, TFDP1, POLE, WDR70, TIPRL, PA2G4,
TRAPPC2L, COASY, ZSCAN9, LSM12, MRNIP, UXT, TMEM14A, SIVA1, USP39, CHKA, SKIC8, MAD2L1, ZXDC, KRTAP5-2, TBP, TRMT5, TMA16, GTPBP8, NOP16, PRKD3, ISOC2, BANF1, NBPF10, CHEK1, TSPAN6,
HDHD5, IL17RB, POLR1E, COQ3, EAPP, IMPACT, RFC5, MPHOSPH6, NTHL1, CS, B4GAT1, SNRPD2, TRIB2, TMEM186, SLC35A5, ASTE1, RAB20, COQ2, POLR2I, BNIP2, NDC1, HMGB2, MCM3, DDIT4, TMEM39B,
GTF2F2, PSMB9, FTO, FGFR3, C2CD5, DEAF1, HSD17B11, DEPDC1, PRKDC, ASCC3, PPIE, NKAPD1, AURKA, SEPTIN7, TEX30, MRPS16, NDUFB6, CEP83, CDCA3, RPL26L1, GMPR2, GCSH, GPS1, SNRPE, KIF4A,
NOLC1, STIL, PRPS2, DLAT, TDP1, SRD5A1, FABP5, GINS3, COQ7, MCM4, SNRPB2, SKA1, TMEM126B, LANCL2, FEN1, KIF18A, NTAQ1, DNAAF5, AZIN1, SMPD4, NDUFS4, HAUS4, SRSF2, KIAA0586, GATB,
WDR43, EPHB2, NUDT6, SAP30, LRIG1, RBBP4, KLHDC3, TPX2, CNNM3, UNG, FANCG, RWDD2B, DHFR, CIC, MKI67, PRKX, MRPS27, ACOT2, AGPAT5, NXT1, GALE, CHODL, GATA4, DDX46, NUDT2,
BLM, CPAP, INTS13, CZIB, FKBP4, CD58, CCNB1, ENOPH1, CCNG1, XRCC5, PAICS, HJURP, EHF, PRC1, ZNF250, LOC128966570, HMGN4, RPP40, CEP57, BORA, DNAAF2, THEM6, ADAT1, LAMP5, TUBGCP4,
MRPL40, SLBP, ZCCHC10, NFYB, PXMP2, SUCLG2, HMGB3, RAB31, MYC, CBX5, NCALD, GPSM2, TTLL12, RABEPK, NUP43, ZNF184, EXOSC5
